Gene list: AD-92-QZ55_10uM
Species: Homo sapiens
Database: Harmonizome dataset NIBR DRUG-seq U2OS MoA Box Gene Expression Profiles
Description: Dose=10uM, Tmc-353121 (Novartis, 11249932)
Link: https://pubchem.ncbi.nlm.nih.gov/compound/11249932
Set type: drug perturbation
Association: gene-drug perturbation associations by differential expression of gene following drug perturbation
Measurement: gene expression by RNA-seq

Increased expression (151):
TIMM8B, SCD, FDPS, AP1M2, FDFT1, SH3D19, TMSB10, ERG28, LAMTOR4, MVD, DHCR7, PGK1, GNAS, DDIT4, ACSS2, EIF3H, RPS5, FADS2, ZNHIT1, RPS15, NME1-NME2, PRDX5, NPC2, TPI1, HMOX1,
GAPDH, RPS16, SOAT2, FASN, LOC112694756, RPS11, LMBR1, TNNI3, HDAC5, QPRT, RPL18, RPL18A, DBI, C12orf57, VIM, HSPB1, TMEM258, NT5DC2, RPLP2, RPL28, C19orf33, RPS3, MUSK, RPL13A, S100A9,
NDUFA3, RPL37, RPL15, RPL36, ATP6V0B, RPS19, GPX4, RPS18, CA9, TUBA1A, SERF2, RPL35, TRMT112, FTL, ALDOC, RPLP1, TNNT1, BLVRB, MRPL13, NSDHL, MZT2B, FAU, GABARAP, CYP4F2, RPS9,
SNRPD2, RPL31, WDR54, NME2, MGST3, EIF1, NUPR1, RPS10, VCX2, SUN3, TIMP1, RPL37A, RRP9, RPS15A, SMIM29, PFDN5, ELOB, UBA52, DHPS, TMEM97, MYL6, RPL19, GSTP1, COX7C, ETFB,
NDUFB11, MSMO1, MMAB, ATP5ME, SSR4, NDUFB4, MRPL40, PCYT2, DPM3, RNF181, KRT17, PDXK, OXA1L, NDUFA11, GRINA, RPL7, PHPT1, CD9, VPS28, ABHD14B, UPP1, COX8A, SSC4D, SLC25A1, CD63,
RSL24D1, ALKBH7, SF3B6, CRYAB, TMEM256, ECH1, ATP5MF, DHCR24, NNMT, SCG2, HINT2, CST3, RPA3, PTPN11, RPL26, IFI27L2, LAMTOR1, MRPL37, C1QL1, C19orf81, C5orf46, MICA, DDTL, DISP3, LAGE3,
METRN

Decreased expression (23):
ELAC2 MCM3 COTL1 CALB2 SRMS BOP1 TAGLN MTHFD1 DNAJC5 DNMT1 ACTN4 PLOD3 CKAP4 EIF3B TEAD3 TNPO3 CPA4 MYEOV SOX18 RUSC1 PCBP1 MCAM MTOR
